Organism: Homo sapiens
Source: Enrichr library LINCS L1000 Chem Pert
Set type: genes differentially expressed after treatment with a drug or compound
Resource: https://clue.io/

Up-regulated or higher (157):
AASS, ACTG1, ADAMTS7, ADAP1, ADCYAP1, ADGRE5, ADH5, AGO2, ALDH1L1, ALG12, AOX1, APOE, APOOL, ARF6, ARHGEF3, ARID5B, ASB6, ASMTL, ATP11B, ATP2C1, ATXN2L, B9D2, BHLHE40, BLCAP, C11orf71,
CACNG4, CACNG5, CALU, CCDC106, CCDC59, CCL17, CCL25, CCR9, CD58, CDC14A, CDC45, CDH6, CDK13, CEP104, CEP164, CEP68, CEP76, CETN1, CFH, CHRD, CLN8, CLU, CNOT6, CNPPD1, CPD,
CREB1, CSTF2T, CYLD, DHTKD1, DICER1, DKFZP434A062, DNAAF2, DNAJC6, DPM2, DPY19L1, DSTN, DUSP22, EAF2, EDA, EDNRA, EEF1E1, EHD2, ENSA, EPHA3, ETV2, FGF6, FGFR2, FOXC2, FOXF1, FUS,
FZD1, GGT1, GOLGA2, GPR107, GRIN2A, GTPBP1, GZMA, H2BC8, HDGFL3, HFE, HIGD1B, HINT1, HIPK3, HLF, HNF4G, HSD17B11, HSP90B1, HSPH1, HUS1, IGHM, IGSF9B, IL22RA1, IRS4, JPT2, KIF15,
KLHL21, KRT5, LAP3, LILRB3, MBNL1, MELK, MIA2, NOP14-AS1, NPEPL1, NPHP4, NPTN, NR0B2, NR1I2, NRIP3, OPHN1, OSGIN1, PLXDC1, PMM2, POU5F1P4, PPCDC, PPFIBP1, PPP1R17, PPP2R1B, PRCP, PROS1,
PRX, PSMA7, PSMB1, PTK2B, PTPN21, PTPRC, PWP1, QPCTL, REG1CP, RENBP, RHO, SLC29A1, SMC1A, SMNDC1, SRSF11, SYNRG, TLCD3A, TMEM50A, TRIM13, UBQLN2, UCP3, ZBTB3, ZNF783, ZNF79, ZNF813,
ZNF814, ZNF816, ZNHIT2, ZNHIT6, ZWILCH, ZWINT, ZXDB

Down-regulated or lower (142):
CMPK1, BID, BCL6, ADAM5, ASB1, CD86, PPAT, FBN2, PTK2B, DSCR4, ADCK2, PTGER4, GUK1, CCT7, BBLN, ST3GAL5, GABPB1, DOCK6, GNAS, SRSF6, NIBAN1, CAPN3, EIF1, COL8A1, EVA1B,
DYNLL1, NALF2, PLSCR1, ARNT, PARP2, CEP350, CD7, PIN1, CPNE3, ASS1, DUSP3, HAND2, AGGF1, ADAM3A, BMP1, CNOT4, ELP5, MAP4K4, PRDX6, CYP1A1, LBR, SLC35F2, ELAVL1, DPY19L1, ENTPD7,
ATXN7L1, CADM3, GFI1B, RAB27A, PRB1, CCL13, IFNA2, PLXND1, CES3, PHGDH, BCAR3, STAT5B, ATP6V1D, AAMP, EFCAB14, GUCY1A2, DEFB1, ALAD, SATB1, TOR1A, FGFR2, CER1, FOXG1, CCT3, SHLD2,
CIB2, HAUS7, AKAP6, DRAM1, TJP1, ADRB2, PVRIG, AOAH, FKBP15, AMBRA1, ACTN1, DRD3, CDSN, DEGS1, IDS, DNAJC4, PSMC6, C2CD2, CLUL1, ABCC1, BRD3, PLEKHJ1, JMJD6, GARS1, FGF2,
BAHD1, FLJ11292, RETREG1, FKBP4, ANXA7, AANAT, EXOC2, FRMD4B, COPB2, ADSS2, TXNL4B, WNT6, PUM2, ADAM8, GPRC5B, DNAH17, DUSP4, DLK2, CUL4A, AGFG2, ALDH6A1, CLSTN1, ADSL, ACRV1, AFF1,
PRKACA, CAPNS1, DHRS2, ETNK1, ADD3, ACTG1, DTX3, GDF3, ARL1, FGF18, C5orf22, QTMAN, LRRC15, CASQ2, TIMM17B, NTRK2, B3GAT3

Set: CPC014 MCF7 24H-BRD-K68174511-10.0
